Set: bcor_22012066_cn_aml_lof_human_gpl570_gds4280
Species: Homo sapiens
Database: Harmonizome dataset GEO Signatures of Differentially Expressed Genes for Transcription Factor Perturbations
Study: GDS4280
Link: http://www.ncbi.nlm.nih.gov/geo/query/acc.cgi?acc=GDS4280
Set type: transcription factor perturbation
Association: gene-transcription factor associations by differential expression of gene following perturbation of transcription factor
Measurement: gene expression by microarray

Increased expression (219):
TLCD3A, IER5L, BMPR2, SLC17A9, HRH3, METAP1D, AHCYL2, METTL26, HOXD10, SHBG, TGFB3, ADAT3, KCNG2, CD151, LMO4, ZNF496, FOLH1B, CCDC88A, PTPA, PWRN1, ESR1, OBSCN-AS1, PRAMEF10, SLC16A11, DOK4,
BEND4, LMNTD2, ESAM, NHSL3, PXDN, ZSCAN10, GFOD3P, LOC400568, BAIAP2, BMP4, MAML3, SLC5A8, KRT3, TSPAN33, SPATA17, ZMYND10, SLC30A1, BOLL, C16orf86, CSF2, SBF1, DRD2, MMP17, ASB3, SIK2,
TIGD3, TAF8, DLX1, SLC25A29, LYPD6B, BBX, GIPC3, CAMK2A, ACOT11, COG1, LOC257396, TECR, HDGFL3, TH, TBX2, SPRY4-IT1, CBFA2T2, PDLIM5, ASIC1, FDCSP, PROM2, UCMA, CUX1, CIB4, CRIM1,
EVC2, SHPK, RTN2, GSTZ1, PTGIR, FLJ38668, ADAMTS4, LYPD1, CLCNKB, C1orf21, CDPF1, PEX26, OBSL1, INSL6, CEP57L1, LOC388942, RGS3, ARHGEF2, KCNE4, NTF4, CCNE1, ITFG2, KIF6, UBE3A, DLGAP3,
LOC283682, LOC728705, TRIM43B, LOC100271832, AJAP1, CLECL1, LINC00908, TAS1R2, TBL1XR1, GFER, NAV1, ZNF703, TRMT1, CD99, CLCN5, LOC390705, CUL7, ZHX2, SORBS3, SPRR3, TMEM94, TINCR, VWA1, RUNX1T1, TMEM239,
TAF6L, INF2, RASSF8, CYFIP1, ZNF395, TNS3, DUSP18, MTAP, LYRM2, BCL2L2, TIGD4, TGIF2LY, LLPH, COX6B1, CYP26A1, LOC100509814, ESRRG, DGKE, SLC25A41, B3GNT1, MELTF, KLHL22, TMUB1, CALR3, HOXA10,
CSH1, ACVR1, EPHA3, CLIP3, AGAP3, NPTX1, NOL3, COMT, LARGE1, ZAN, TSBP1, ECI1, EP400, CHRM3, TRIM2, EML5, GRIK3, MAP3K12, CHRDL2, ZBTB40, TCOF1, ESYT3, PIGM, ACADS, TMEM255B,
COBLL1, AIRE, CSKMT, KIAA1755, SCAMP4, OGFOD3, DNAL1, SRCAP, NPDC1, AMBRA1, COL16A1, IGF1R, FAM174B, EXD3, GEMIN8, IL17RE, ATN1, WWC2, RHOBTB3, GALK1, SLC12A4, TTC39C, EPM2A, ARID1B, URM1,
ABR, CRYGA, LOC284630, HIC1, NDUFAF8, LOC100505835, SEL1L3, C14orf180, PPP2R1B, CLBA1, ARHGAP21, TUBG2, ZNF343, UBE2DNL, PALM2AKAP2, ROM1, COL11A2, ADPRHL1, SLC38A10

Decreased expression (212):
PTPN7 KIFBP TET2 CDC23 PPP1R2 ITIH4 OR2A9P RGS12 PPP4R3A LMBRD2 SEL1L DDX25 KHDRBS1 REM2 ESCO1 GRHL1 ACVRL1 LOC730961 CFHR1 BLTP1 C3orf85 KIDINS220 FBN1 FAM76B ORM2
ADCY10P1 MUSTN1 PRDM2 SAR1A SLC26A7 FRS2 NGRN TMEM47 C1D CDK17 ZNF324 TRMT6 DLEU2 WHAMMP2 LDB3 LCN2 RNF141 CHUK GABRB2 LINC00276 TBC1D22B FAM209B POLR3G DCLK1 FRRS1
TAGAP DTYMK YTHDC1 ARHGAP33 AFF4 USP53 KCNK7 KIF1B VSIG10L LOC441124 MTF2 WDR47 SLC45A4 ATAD2 TANK FBXO8 CEP97 FLJ35700 CCNJL TEX9 ORM1 NT5DC4 SPRY3 U2SURP TANC2
S100A12 IVNS1ABP MARCHF7 ROPN1L SIGLEC6 CDO1 FAM201A TMEM144 YAP1 KNL1 USP10 NME8 SEC22C XCL2 PSPC1 RAPGEF6 CACNG3 XYLB TRAPPC4 UBE2Z YIPF5 HP1BP3 LOC285957 TNK2 CCDC88B
SYNE1 CERS3 GGT1 CYP3A5 CORIN PDE12 EP300 SUB1 RBM48 DDIAS AZI2 CDH26 FBXO3 MMP8 EBF2 ARID3B GAD2 DEPDC5 CLRN1 DAPK2 PPP1R12B ATG5 MASTL ZNF142 TIMM17A
CHI3L1 ZDHHC14 IL1RN S100B MAPK11 PAX8 COPB2 ISM1 UST DLL3 PSMF1 XKRX DNAH1 PTPRM TMEM121 KIFC3 AK5 ZMYND11 SLC16A1 MT4 CRISP1 LOC100130417 OVOL1 NKX1-1 CNST
PVR NUDT18 ZNF740 EYA2 CMTM4 LOC100507419 LINC01545 MCHR1 CD248 GPRC5B ATF7 VWA3B CDH6 CDIP1 FOXP4 EHD2 ERVH48-1 ACACA ZNF81 SLC22A7 OR14J1 FBXO42 LOC100288911 LMF1 ITGA11
PPFIA2 TRIM3 FGD2 TPGS1 COL1A1 LMO1 GRID1 LOC283475 KXD1 ALB HOXD9 P3H3 CC2D1A ANAPC11 TAF1 HMGCS2 ATOH1 MAP2 COL6A1 GOLGA3 USP13 CDC42EP1 CCDC85B ARL10 SPATS2
SCD5 BCORL1 CFC1B RIBC1 ARVCF SLC26A1 BCAT1 SLC35E2A KLHDC4 GNA11 SH3GL1P2 PELP1
